Ketoconazole-114 mg/kg in Corn Oil-Rat-Liver-1d
Rattus norvegicus, Enrichr library DrugMatrix

Set type: genes differentially expressed in rat or human cells and tissues after a compound
Resource: https://ntp.niehs.nih.gov/drugmatrix/

Up-regulated or higher (302):
Cyp2c11, Slc6a13, Cyp1a2, Ece1, Lman1, Inhbe, Rab3ip, Cib1, Acox2, Ifit3, Smim8, Abcb11, Dusp11, Jade1, Fam111a, Lamtor2, A2m, Fkbp11, Marchf6, Atp1b1, Hsd17b6, Got2, Uqcrc2, Apcs, Tarbp2,
Cideb, Tmem205, Ivns1abp, Mat1a, Tfrc, Slc2a5, Akr1a1, Usp18, Gys2, Pbld1, Psmc5, Tspan12, Omd, Orm1, Dgat2, Rps19, Serp1, Ssr2, Psma1, Tmem14c, Cmpk1, Creg1, Mpst, Pah, Atp5mc1, Gamt,
Manf, Atp5mc3, Polr2g, Msrb1, Arg1, Mpc1, Ppp1r3c, Micos10, Tat, Calm2, Ctss, Minpp1, Tuba1b, Vps25, Ccdc47, Pdia3, Pfkfb1, Tns1, Mrps23, Pgam1, Sec11a, Psma5, Cyb5b, Fkbp5, Yipf5,
Mdh1, Itih3, Mst1, Copb2, Dcn, Ascc2, Cycs, Qprt, Hspe1, Ndufb11, Idh3g, Stat2, Atp5f1d, Itpa, Cyb5a, Tmed9, Popdc2, Dhrs11, Ethe1, Kgd4, Atp5pb, Ahcy, Cdc50a, Selenof, Lcn2,
Sar1b, Exosc5, Mbl1, Apoa1, Xylb, Sec23b, Psmd6, Nme2, Oas1k, Retreg1, Ppa1, Icam1, Immt, Stap2, Nupr1, Bri3, Rpl39, C4bpa, Cdc42, Oasl, Ldhal1, Nptxr, Etf1, Mrpl43, Nedd8,
Psmc2, Osbpl9, RGD1561181, Chpt1, Pnpla2, Mtmr7, Zfhx4, Mcee, C1qbp, Mtch2, Hspb8, Slc2a2, Sdf2l1, Glyatl2, Gdi2, Dhdds, Atp5f1c, Irf7, Bkgd, Cyp3a18, Prkar2a, Nr1i2, Cyp3a23-3a1, Prodh1, Emc3,
Idi1, Psma4, Jpt2, Proc, Echs1, Cert1, Babam2, Psma6, Cth, Selenow, Nipsnap3a, Sds, Osgep, Tmed2, Ube2b, Trappc6a, Gnmt, Ndufv2, Gchfr, Slc26a8, C5h1orf210, Ndufs6, Fmo3, Uqcrh, Nek7,
Nrbp2, Rdh16, Ca5a, Crem, Pdk1, Fabp2, Trim5, Rdh5, Auh, Ugt2b15, Mrpl17, Pccb, Swi5, Irf9, Cyp3a9, Havcr1, Kynu, Isyna1, Tmem256, Hspa8, Dnajc3, Glod5, Myo1b, Atp5mf, Ndufa5,
Prxl2b, Scp2, Fam98a, Rpl18, Cp, Ppp2r5e, Cidea, Klc4, Smim14, Sod2, Plau, Stk38, Sec11c, Bsg, Sult1a1, Il6r, Dnajb9, Rnasek, Ak3, Hacl1, Psmb7, Kdelr2, Arf4, Farsb, Ndufb8,
Gprc5c, Tsc22d3, Rab29, Agt, Atp5po, Calm3, Uox, C1h19orf12, Tmt1a, Sorbs2, Vkorc1, Eef2, Lcat, Zfp354a, Grpel1, Copz2, Pxmp4, Pcca, Shfl, Stx18, Mpnd, Rnf8, Cd63, Trappc1, Ndufa10l1,
Cd302, Acaca, Sec22b, Furin, Ttc1, Slc25a3, Tardbp, Ndufb5, Tubb4b, Pgcka1, HSD3B, Serpina3n, Mdh2, Cpt1a, Apoc1, Gc, Nipsnap1, Ppif, Sult1b1, Stat1, Gda, Sdf4, Fasn, Degs1, Erp29,
Taldo1, Tspan31, Ftcd, Stt3b, G6pc1, Dpyd, Ebpl, Adora3, Gbe1, C5l1, Pnpt1, Timm23, Hsd17b12, Slc37a4, Vtn, Dmgdh, Pck1, Rsad2, Rnf181, Pdia4, Cdo1, Rps10, Stat3, Dpys, Tmem97,
LOC679725

Down-regulated or lower (298):
Abca8a, Abcc2, Abhd2, Abi1, Acaa1b, Acaa2, Acadl, Acadm, Acat1, Acly, Acox1, Acsl1, Acsl4, Acta2, Acy1, Adh1c, Adh4, Adtrp, Aif1, Akr1c14, Akr1d1, Akr7a3, Alad, Alb, Aldh3a2,
Amacr, Amfr, Anapc11, Anapc2, Ang, Ankrd46, Aox1, Ap2m1, Apoa2, Apoa5, Asgr2, Asic3, Aspg, Atp5f1a, Atp6v1c1, Avpr1a, Azgp1, Bckdhb, Btf3, C1qa, C1qc, C4bpb, C9, Ca3, Canx,
Cavin3, Ccdc80, Ccl6, Cd74, Cdv3l1, Cela1, Ces1c, Ces1e, Cfi, Cldn3, Clpx, Cnn3, Comt, Cops4, Cops9, Cpb2, Cpn1, Cpq, Crot, Crym, Csad, Cstb, Ctsc, Ctsh, Cul3,
Cxcl12, Cyp2a2, Cyp2c22, Cyp2c6, Cyp2e1, Cyp4f6, Cyp51, Cyp7a1, Dcxr, Ddc, Dhrs3, Dlc1, Dpp4, Dram2, Dus1l, Dynlt3, Ebp, Echdc1, Eef1b2, Ehhadh, Ei24, Eif3h, Eif4g2, Eif5, Enpep,
Ephx1, Erlin1, Etfb, Fabp1, Fabp7, Fads1, Fads2, Fahd2a, Fam120a, Fbxw5, Fcna, Fdft1, Fetub, Fgb, Fmo5, Fth1, Gars1, Gclc, Gclm, Gk, Grhpr, Gsta2, Gstm1, Gsta3, Gstt3, Gucy1b2,
Hacd2, Hadh, Hao2, Hmgn1, Hnrnpk, Hnrnpm, Hrg, Hsd17b2, Ibsp, Id3, Inpp5b, Insyn1, Isca2, Itm2c, Katnbl1, Kcna2, Kdm5b, Pnp, Klkb1, Kmo, Lactb2, Lage3, Lamtor1, Lgals8, Lipc,
LOC302085, Lrp1, Ltap1, Macrod1, Map2k5, Mgat4b, Mgmt, Mgst1, Mif, Mlycd, Mrps5, Msmo1, Mtarc1, Mtarc2, Mvd, Myh9, Nfe2l2, Nit1, Nit2, Nomo1, Notch2, Npc2, Npm1, Nrep, Nsdhl,
Nudt4, Ola1, Osgin1, Ostf1, Otc, P4hb, Pabir1, Papss2, Pdia5, Pecr, Pgap6, Pgrmc1, Pgrmc2, Pitpnb, Plaat3, Plg, Pmpca, Pmvk, Pon1, Pon2, Ppdpf, Ppp4r3a, Prodh2, Prph, Psmb10,
Psme1, Pts, Pxmp2, Rab11a, Rab38, Rarres2, Rbbp7, Rbis, Rbm8a, Rbp1, Reln, Retsat, RGD1564906, RGD1565157, RGD1565889, Rida, Rnase4, Rnaset2, Rnls, Rpl10a, Rpl23, Rpl29, Rpl32, Rpl6, Rps11,
Rps15, Rps17, Rps3a, Rps6, Rps8, Rpsa, Rrp7a, RT1-Da, S100a16, Samm50, Sc5d, Sccpdh, Sdc2, Selenoh, Selenop, Serpina10, Serpina3c, Serpina3m, Serpind1, Serping1, Sert1, Shmt2, Slc10a1, Slc19a2, Slc22a18,
Slc22a7, Slc25a30, Slc38a3, Slco2b1, Slpi, Smad5, Smpd1, Snrnp25, Snw1, Sparc, Spcs3, Spp2, Srd5a1, Srsf11, St3gal6, Stac3, Stmn1, Stmp1, SULT1C1, Sult1e1, Sumo3, Sypl1, Tacr1, Tcp1, Tgm2,
Tm9sf2, Tmem150a, Tmpo, Tpt1, Trap1, Tsc22d1, Tsku, Tst, Txn1, Tyrobp, Ugdh, Ugp2, Urah, Uso1, Vps29, Vps51, Vrk3, Wfdc2, Ywhah, Zfand6, Zfp36l1, Znrf1
